Set: MTOR CPC006 HCC515 6H:BRD-A79768653-001-02-1:10
Species: Homo sapiens
Database: KEA3, L1000FWD kinase drug targets library
Content: genes that change under drugs that target the kinase (L1000)

Genes (410):
ZFP36, GADD45B, ANO1, CNN3, ASMTL, MBNL2, CRIP1, TFF1, CRELD2, FOSB, EAPP, KLK11, ZBTB35, NPY, MYO1D, BTBD3, DUSP4, SOX4, PRR15L, SSPN, DNAJC15, RNF111, IL6R, NEAT1, ABCA3,
KLF2, HLA-DQB1, APOLD1, ZBTB16, CXCL14, FOLR1, CEACAM6, REC8, SET, HBB, CLDN3, TMX4, CDC25A, RELN, ST6GALNAC2, TRAF5, PCNA, MX1, MAOA, NKX3-1, RARRES2, ABCC3, TOX, SGK1, CPM,
ALB, DDIT4, BST2, WT1, RBM15, NOTCH1, H1-2, CEACAM1, DAXX, SFRP4, CHST15, COL10A1, SLC12A2, AADAC, EMP3, VGLL1, NFKBIA, ENC1, IGFBP7, AQP1, TARBP1, PRKCB, PCSK1N, FZD7, TYRP1,
TF, PHLDA1, ALDH1A1, KLF6, TMPRSS11D, BTG3, FOSL1, SCD5, MEIS1, VEGFA, ASPN, PBXIP1, SPTSSA, SLC25A36, TFRC, HBEGF, KRT19, BTG1, TSC22D3, LTBP1, RHCG, SPRR3, NUP98, CCNB1, MT1H,
PXDN, LPL, NR2F1, CLEC2B, SFTPB, LDOC1, CXCL8, PDCD4, NOL3, ACSL1, NUP107, LYPD1, AKAP13, RGS1, CALML3, MCF2L, LIF, NPAS2, ZHX3, SLC26A2, PTER, KLF4, OLFM4, IGF1, CLDN7,
LRIG1, RBPMS, SST, PENK, SOX9, LMO4, SCGB1D2, MCTP2, TNFAIP3, CEP70, IFITM2, GATA3, CAST, SH2D1A, AHNAK, TRIB2, NNMT, GPRC5B, PDE4DIP, G0S2, PLK2, FRAT2, CCNG2, IFITM3, GBP1,
PANK2, JAG1, SNRPB, CKS2, TFPI, EGR2, TCN1, RBP1, WNK1, TDO2, NAV3, LMO3, EHD3, S100A8, CD163, SPRR1A, FCGBP, PRUNE2, TRAC, MT1E, KLHL21, EIF2S3, SESN1, RNF144A, MMP19,
EGFR, ALOX5, BCL6, C3, ALOX15B, KCNJ16, PAM, CYP3A5, DEFB1, VCL, ZFP36L2, CNPY3, IER3, OSBPL10, COX7A1, TPST2, NAMPT, ADI1, ALDH6A1, CCN1, PNRC1, CFLAR, PDZK1IP1, BIRC3, PDK4,
IGFBP3, CIAPIN1, KBTBD11, ALCAM, GREM1, CSRP1, LAMA3, KLF9, FASTKD5, KRT4, CRNN, HHEX, MT1HL1, SOCS6, CYP4B1, DLX2, RASSF4, ARG2, LPP, TMEM176B, F13A1, HP, BAG3, CITED2, BAMBI,
COL11A1, SPRR2B, GATA6, TGFB2, CADM1, HES1, TMEM158, C5AR1, SPRY2, TNFSF10, TFAP2A, CTSG, SMAD3, CRP, RDH11, TNS3, GPX2, MMP12, ADGRE2, PPIF, ITIH2, DENND3, KCTD12, SERINC5, NCOA3,
NIPBL, CBS, PIN1, H1-0, RHOBTB3, PCOLCE2, MEIS2, THAP11, SCGB2A2, RIPOR2, KLK10, MAF, LPAR6, MFAP5, ABLIM1, SRPX, ASS1, RHOB, CD52, PODXL, PCBP2, DSC2, RRM1, IL1RN, CEBPD,
GALNT14, SERPINA1, CCN3, CYP2E1, CDKN1A, GSTM3, GSE1, BHLHE40, SFN, PER1, CCL2, FAIM, CCL8, PCP4, MT1F, DEFA4, PTGDS, VLDLR, CASP2, WAPL, CDKN1C, PLAUR, ANPEP, TXNIP, SYBU,
RAB25, PEA15, MT1X, MYO6, MAPT, PDLIM1, FKBP5, RBP4, LGALS3BP, SERPINB13, LCN2, LOX, NTS, PAIP1, TOX3, SLA, PTN, MUC1, CXADR, SCD, MYC, PTX3, NEBL, GLUL, MXI1,
HOXC6, BEX1, LYZ, CPE, ALDH2, ARPC1B, SLC7A8, CRISP3, LPCAT1, RPS6KA2, SIK1, EPHA2, ST3GAL5, MT2A, SCGB2A1, VSNL1, ID4, CRYBG1, GLIPR1, TACC2, SQSTM1, ETV5, TFF3, DUSP1, RALGDS,
CEMIP, SELENOW, BPI, TPBG, FABP5, PRNP, CXCL1, MAFF, BLNK, IGL, TBXA2R, ARL4C, CCR7, CYP1B1, HJURP, RGS2, OXTR, KRT13, CSRP2, IGFBP6, MT1M, AQP3, USP13, PROM1, RRBP1,
FABP4, DNM1L, AKR1B10, NAGK, MCOLN1, CCDC28A, PTPN13, MYOF, FOXO3, CAMP, IFITM1, ADGRL2, NOTCH2NLA, JADE2, MMP11, FHL2, EPAS1, HDAC9, RELB, ZMIZ1, PECAM1, MMP10, MCL1, MYO1B, TESC,
CDC42BPA, VCAN, TSPAN4, CHI3L1, JUN, HMOX1, ACP3, CTTN, STAT1, BMP4
